Organism: Homo sapiens
Source: Enrichr library LINCS L1000 Chem Pert
Set type: genes differentially expressed after treatment with a drug or compound
Resource: https://clue.io/

Up-regulated or higher (52):
MAOB S100A8 NR4A2 ASS1 SERPINB9 HACD1 TST PEG10 LTF FST BAMBI CFB GLS APOBEC3G DUSP2 TPSAB1 IGL ID2 SAMSN1 BAX PTGS2 WARS1 MPST CD55 PON3
GJA1 DNAJA3 C3 BPGM DOK5 JOSD1 PDE4B BTG1 KRT8 TMPRSS3 S100A9 ASNS AREG PDGFC CDKN1A SPON1 DDIT4 ATF3 DEPP1 IGKC SIK1 PLXNB2 KRT23 VTCN1 CERK
CHI3L1 MOSPD1

Down-regulated or lower (44):
- CXCL14 (C-X-C motif chemokine ligand 14)
- MAL (mal, T cell differentiation protein (MAL blood group))
- MARCKS (myristoylated alanine rich protein kinase C substrate)
- BAG3 (BAG cochaperone 3)
- HMGA2 (high mobility group AT-hook 2)
- ABCC5 (ATP binding cassette subfamily C member 5)
- SPARCL1 (SPARC like 1)
- TYRP1 (tyrosinase related protein 1)
- SLIT2 (slit guidance ligand 2)
- SLC37A4 (solute carrier family 37 member 4)
- CANT1 (calcium activated nucleotidase 1)
- CA12 (carbonic anhydrase 12)
- HNRNPA2B1 (heterogeneous nuclear ribonucleoprotein A2/B1)
- HMGCS2 (3-hydroxy-3-methylglutaryl-CoA synthase 2)
- KIF14 (kinesin family member 14)
- AUTS2 (activator of transcription and developmental regulator AUTS2)
- YWHAB (tyrosine 3-monooxygenase/tryptophan 5-monooxygenase activation protein beta)
- TCFL5 (transcription factor like 5)
- PGAM1 (phosphoglycerate mutase 1)
- PDP1 (pyruvate dehydrogenase phosphatase catalytic subunit 1)
- STEAP1 (STEAP family member 1)
- CA2 (carbonic anhydrase 2)
- LRRFIP1 (LRR binding FLII interacting protein 1)
- APOD (apolipoprotein D)
- SQOR (sulfide quinone oxidoreductase)
- HSPA1A (heat shock protein family A (Hsp70) member 1A)
- SH3BP4 (SH3 domain binding protein 4)
- ALCAM (activated leukocyte cell adhesion molecule)
- CEP55 (centrosomal protein 55)
- FABP4 (fatty acid binding protein 4)
- CLEC11A (C-type lectin domain containing 11A)
- ST3GAL5 (ST3 beta-galactoside alpha-2,3-sialyltransferase 5)
- RCAN2 (regulator of calcineurin 2)
- GALNT7 (polypeptide N-acetylgalactosaminyltransferase 7)
- CFD (complement factor D)
- SPRY2 (sprouty RTK signaling antagonist 2)
- RTN4 (reticulon 4)
- PKIA (cAMP-dependent protein kinase inhibitor alpha)
- IFIT1 (interferon induced protein with tetratricopeptide repeats 1)
- JAM3 (junctional adhesion molecule 3)
- F2RL1 (F2R like trypsin receptor 1)
- PLK1 (polo like kinase 1)
- KIF20A (kinesin family member 20A)
- TSPAN8 (tetraspanin 8)

Gene list: LJP005 PC3 24H-mitoxantrone-0.37
